Organism: Homo sapiens
Source: Enrichr library LINCS L1000 Chem Pert Consensus Sigs
Set type: genes differentially expressed after treatment with a drug or compound
Resource: https://maayanlab.cloud/sigcom-lincs/#/Download

Up-regulated or higher (247):
FXYD5 CA2 CAPRIN1 S100A8 NARS2 TMSB15A ENPP2 HPGD LMNB1 GALNT1 CYB5A ATP5F1C TRMT61B B4GALT6 TEX10 CXCL13 MED28 SLC5A6 PDSS1 SNRPB CDKN3 SLC25A46 MYCN ATP6V1D NNMT
NETO2 EIF5 IL13RA2 GINS1 ID4 CAT SPTSSA CD52 KRT23 ARMC1 CXCL12 SMAD1 TIMM9 B3GNT2 HDAC2 EREG UXS1 FGFR2 CCDC85B SCGB1D2 MPO OPN3 ARPC5 NLRP2 BUB1
PPID CKS2 PNO1 PBK XYLT1 JCHAIN OIP5 PPA1 CAV2 SELL KPNA3 CXCL10 CCL2 PSMA2 TM4SF1 SCGB2A1 SNRPB2 TMEM126B S100P TPM4 RDH14 MMP9 SDHAF3 MMP8 ANKRD49
ADD3 POLE3 PPP2R3C EPB41L4B ADIRF CDC20 SLC14A1 AUTS2 RFC3 MCM6 LXN CD38 OLFM4 ZNF124 BCL11A ACP5 LSP1 CCNB2 AHSP TFB2M FABP5 ANXA1 TMEM106B CCNB1 SOX11
CALML5 ID1 EIF2S1 MAP7 RRP15 MRTO4 VCAM1 CCT4 RND3 FAR2 CD96 NEFH COMMD10 CAV1 TIMM8B TPRKB CCNA2 RAD23B CXCL9 SSBP1 PCK1 AMD1 NMD3 KAZN PSMA3
DNTT GEMIN6 ABCE1 PLPP3 MMADHC PAK1IP1 CD59 RRS1 ACAA2 MAT2B MTERF3 PSMA6 MRPL35 POLB CCL19 PLEKHF2 ARNT2 CSTA AKR1C3 PRPF4 MCM10 SLC26A2 HMGCS2 ENG CHI3L1
SPARCL1 CAPZA2 DLGAP5 HILPDA PWP1 LUM PLCB1 MRPL15 DCK LDB2 SRGN PEX3 DUSP2 C1D TFRC MRPS28 EIF4E TMEM158 NOL11 ADH5 B3GALNT1 BTBD3 PRKAR2B TSPAN7 C1QA
FABP7 PCNA ACTR3B UGP2 NXT1 CEACAM8 GJA1 TFEC SLC16A1 CCNC HBD PLIN2 GGH SOCS5 ESM1 TMEM165 COMMD8 LYZ METAP1 IGLL1 CXCL11 CEMIP ERG TMEM70 KIF20A
LYPLA1 SLC38A2 TARP ASPM COL3A1 AIMP1 CEACAM1 CORO1C ENDOD1 CRLF3 NDUFAF4 CYTL1 COL1A2 PHLDA1 SNRPG PRIM1 PON2 MTMR2 POLE2 GTF2A2 FKBP1B C7 MREG CCNE1 SORL1
SLC25A32 KRT19 FASTKD3 GPN1 MRPL42 S100A9 NUP37 CPB1 PSMD12 PSMD5 NREP TXNDC9 TPD52L1 MSH2 LTF MAD2L1 NDP EED HBB SINHCAF DNM1L RPRD1A

Down-regulated or lower (245):
MOCOS, PER1, MXRA5, WDR6, BRD2, GPX1, TFF3, ABCC3, SLC1A4, SCPEP1, GSS, PLLP, ADGRG6, MYO6, COPG1, MAP4, MUC4, COL9A2, ABAT, RUNX1, NME3, ANXA5, EIF4G3, GSTM3, BIK,
ABCC5, PILRB, DNAJC6, RTN3, ASPN, LUC7L, SLC43A3, CCNL2, BTG2, ASNS, LPIN2, ERCC5, PLAAT3, TRPM4, SLC3A2, NDUFV1, MZT2A, MPDZ, POLD4, PHIP, MX2, FADS2, TMEM255A, EFHC1, SYBU,
SHMT2, MX1, RABEP2, ERP29, SULT1C2, NEU1, PHF1, TXLNA, UPF3A, HOOK2, NEK9, WIPI1, ISG20, CTNND2, CXCL14, SLC75A1, NUPR1, IGFBP2, HIP1R, CORO1B, CRELD2, SNRNP70, NPIPA1, VNN1, LAMB3,
DDIT4, SEMA3B, TRIOBP, IFI6, TMC5, NINJ1, SNX1, SLC7A11, ALDH6A1, SPINK1, PER3, F3, ALCAM, ARHGAP29, GOLGA8A, FBN2, DNAJB2, GABARAPL1, ALDH3B1, SYT17, RSRP1, JMJD1C, SEL1L3, MAOA, NAV2,
FAM50A, CBS, ABHD4, P2RX4, POFUT2, IRS2, DDB2, KIF13B, FCGBP, PHGDH, NOTCH2NLA, ATF3, IL6ST, TSPAN1, CDKN1A, CDK2AP2, ZDHHC11, SIK1, TSPAN8, AKAP13, THBS4, INSR, PSAT1, PIH1D1, S100A10,
BLNK, WDR19, YBX3, ENO2, LAMB2, CIB1, ACTG2, SPON2, EPS8L2, CDK5RAP3, SARAF, SERPINB6, AXL, MST1, MBOAT7, GREM1, GRAMD2B, IRF9, MAGED2, FBP1, ALDH7A1, BST2, PIK3IP1, TAOK3, GOLGB1,
IVD, TNIK, NT5E, MDK, VAMP1, IGSF1, GSDME, SFRP4, MATN2, HMGCS1, PCK2, MTUS1, BPIFA1, PLEKHB1, AP3D1, CRYBG3, INPPL1, FCGRT, AMDHD2, CFB, C3, DEGS1, FKBP2, PDGFRL, OSBPL10,
USP11, PBX3, LTBP3, TSC22D3, ASCL1, CALCA, PDCD4, CCN2, SYNM, RASSF4, DDIT3, GAA, GSDMB, TPPP3, TFF1, P4HTM, RAMP1, ABLIM1, ANKRD11, MOXD1, CD55, LSS, NAXD, DUSP3, DRAM1,
KCNJ16, PGGHG, UBE3B, TXNIP, ARHGEF10, ARG2, DLG5, XPOT, MTCH1, PPL, CAPG, ISG15, HDAC6, RNF10, NVL, GOLGA8H, LONP1, AGR2, SLC67A1, CREB3L2, STC1, PDZK1IP1, REG1A, AHNAK, CHD4,
CSRP1, ALDOB, COL5A2, ADCY9, TCN1, BAD, OSBPL3, HDLBP, NKX2-1, TNFRSF10B, CX3CR1, ALDH2, MAN2B2, FADS1, CXCL8, FGF1, BASP1, TM7SF2, VPS13C, DDX42

Set: GW-501516
